Organism: Homo sapiens
Source: Harmonizome dataset LINCS L1000 CMAP Chemical Perturbation Consensus Signatures
Set type: small molecule perturbation
Association: gene-small molecule associations by differential expression of gene following small molecule perturbation
Measurement: gene expression by L1000 assay

Increased expression (64):
RPS4Y1, RPS6, NACA, OLIG2, TERT, PLCB1, BIRC2, DRICH1, MYOZ3, HS2ST1, SSX3, RPS14, SLITRK2, GLDC, MIR9-1HG, FRMD4A, SCGB1D1, SUV39H1, PRKX, PRSS12, RPL4, TBXT, GALNT8, NT5C2, LMAN1L,
ASCL3, KCNQ2, MT1X, PRLH, RNASE6, TAOK3, ST3GAL6, COX6A2, PRKY, MASP1, RPL5, ZIC1, ARFIP2, TBC1D31, DNTTIP2, ATP2C2, DPF3, CRYAB, RPS20, DEFB1, RPL36AL, DRAP1, CHRNA9, SEMA4G, SYNGR3,
ABRAXAS2, RACK1, RPS27, RPL6, MSL2, RPL24, DHRS7B, HYAL4, KCNIP1, RPL19, GRM1, RPS10, RPL3L, RPL34

Decreased expression (33):
- SUZ12 (SUZ12 polycomb repressive complex 2 subunit)
- PAICS (phosphoribosylaminoimidazole carboxylase and phosphoribosylaminoimidazolesuccinocarboxamide synthase)
- LBR (lamin B receptor)
- OLR1 (oxidized low density lipoprotein receptor 1)
- MSH6 (mutS homolog 6)
- PLSCR3 (phospholipid scramblase 3)
- SLC27A3 (solute carrier family 27 member 3)
- MEF2C (myocyte enhancer factor 2C)
- KLHL9 (kelch like family member 9)
- MYO1D (myosin ID)
- PBRM1 (polybromo 1)
- PER3 (period circadian regulator 3)
- PGD (phosphogluconate dehydrogenase)
- CLOCK (clock circadian regulator)
- CACNA1C (calcium voltage-gated channel subunit alpha1 C)
- SUMO1 (small ubiquitin like modifier 1)
- COL5A1 (collagen type V alpha 1 chain)
- RNH1 (ribonuclease/angiogenin inhibitor 1)
- APLNR (apelin receptor)
- MRPL49 (mitochondrial ribosomal protein L49)
- GANAB (glucosidase II alpha subunit)
- XIC (X chromosome inactivation center)
- REST (RE1 silencing transcription factor)
- ENSA (endosulfine alpha)
- MEGF9 (multiple EGF like domains 9)
- TNS1 (tensin 1)
- TMEM47 (transmembrane protein 47)
- RCBTB1 (RCC1 and BTB domain containing protein 1)
- TEAD3 (TEA domain transcription factor 3)
- ENPP2 (ectonucleotide pyrophosphatase/phosphodiesterase 2)
- POLR2B (RNA polymerase II subunit B)
- PSMD2 (proteasome 26S subunit ubiquitin receptor, non-ATPase 2)
- CSRP1 (cysteine and glycine rich protein 1)

Gene set: BRD-K60024977
